# BRD-K59962020_1-(3, 5-di-tert-butyl-4-hydroxyphenyl)-2-(2-(3-hydroxypropylamino)-5,6-dimethyl-1H-benzo[d]imidazol-1-yl)ethanone SP-5-111_HEPG2_6.0_h_10.0_um

Organism: Homo sapiens
Source: Harmonizome dataset LINCS L1000 CMAP Signatures of Differentially Expressed Genes for Small Molecules
Set type: small molecule perturbation
Association: gene-small molecule associations by differential expression of gene following small molecule perturbation
Measurement: gene expression by L1000 assay

Increased expression (51):
- UCHL1 (ubiquitin C-terminal hydrolase L1)
- SFN (stratifin)
- ARMCX2 (armadillo repeat containing X-linked 2)
- MME (membrane metalloendopeptidase)
- PAFAH1B1 (platelet activating factor acetylhydrolase 1b regulatory subunit 1)
- TNS1 (tensin 1)
- SCGB2A1 (secretoglobin family 2A member 1)
- NES (nestin)
- ITGA5 (integrin subunit alpha 5)
- PRKX (protein kinase cAMP-dependent X-linked catalytic subunit)
- AMIGO2 (adhesion molecule with Ig like domain 2)
- RGS5 (regulator of G protein signaling 5)
- CPB1 (carboxypeptidase B1)
- CD24 (CD24 molecule)
- SQLE (squalene epoxidase)
- CORO1A (coronin 1A)
- MMP2 (matrix metallopeptidase 2)
- CAMK2N1 (calcium/calmodulin dependent protein kinase II inhibitor 1)
- PAPSS2 (3'-phosphoadenosine 5'-phosphosulfate synthase 2)
- GAS6 (growth arrest specific 6)
- ARMCX1 (armadillo repeat containing X-linked 1)
- 1060P11.3
- INSM1 (INSM transcriptional repressor 1)
- BCAT1 (branched chain amino acid transaminase 1)
- SOX9 (SRY-box transcription factor 9)
- DDIT4 (DNA damage inducible transcript 4)
- G0S2 (G0/G1 switch 2)
- DPYSL2 (dihydropyrimidinase like 2)
- WASHC5 (WASH complex subunit 5)
- KRT14 (keratin 14)
- CRABP1 (cellular retinoic acid binding protein 1)
- IGHM (immunoglobulin heavy constant mu)
- AREG (amphiregulin)
- HLA-DQA1 (major histocompatibility complex, class II, DQ alpha 1)
- IFNAR1 (interferon alpha and beta receptor subunit 1)
- TRIB3 (tribbles pseudokinase 3)
- IGLL1 (immunoglobulin lambda like polypeptide 1)
- SCGB1D2 (secretoglobin family 1D member 2)
- SDC1 (syndecan 1)
- APBB2 (amyloid beta precursor protein binding family B member 2)
- HLA-DQB1 (major histocompatibility complex, class II, DQ beta 1)
- INHBB (inhibin subunit beta B)
- XIST (X inactive specific transcript)
- VEGFA (vascular endothelial growth factor A)
- POLD4 (DNA polymerase delta 4, accessory subunit)
- MSN (moesin)
- SSBP2 (single stranded DNA binding protein 2)
- MAP1B (microtubule associated protein 1B)
- SERPINE1 (serpin family E member 1)
- RND3 (Rho family GTPase 3)
- IDO1 (indoleamine 2,3-dioxygenase 1)

Decreased expression (45):
- ACSL1 (acyl-CoA synthetase long chain family member 1)
- AMD1 (adenosylmethionine decarboxylase 1)
- ARL6IP5 (ARF like GTPase 6 interacting protein 5)
- ATP6V0E1 (ATPase H+ transporting V0 subunit e1)
- BRD2 (bromodomain containing 2)
- CCN3 (cellular communication network factor 3)
- CDC14B (cell division cycle 14B)
- CDKN3 (cyclin dependent kinase inhibitor 3)
- CHPT1 (choline phosphotransferase 1)
- CPS1 (carbamoyl-phosphate synthase 1)
- CXCL8 (C-X-C motif chemokine ligand 8)
- DHRS2 (dehydrogenase/reductase 2)
- ELP1 (elongator acetyltransferase complex subunit 1)
- FGF13 (fibroblast growth factor 13)
- FUCA1 (alpha-L-fucosidase 1)
- GLUL (glutamate-ammonia ligase)
- HEXIM1 (HEXIM P-TEFb complex subunit 1)
- IKZF1 (IKAROS family zinc finger 1)
- INPP4B (inositol polyphosphate-4-phosphatase type II B)
- KIF20A (kinesin family member 20A)
- MAGEA3 (MAGE family member A3)
- MAMLD1 (mastermind like domain containing 1)
- MGP (matrix Gla protein)
- MYBPC1 (myosin binding protein C1)
- NAA15 (N-alpha-acetyltransferase 15, NatA auxiliary subunit)
- NFKBIA (NFKB inhibitor alpha)
- NR2F2 (nuclear receptor subfamily 2 group F member 2)
- PKN2 (protein kinase N2)
- PTTG1 (PTTG1 regulator of sister chromatid separation, securin)
- PURA (purine rich element binding protein A)
- RAD51C (RAD51 paralog C)
- SET (SET nuclear proto-oncogene)
- SHQ1 (SHQ1, H/ACA ribonucleoprotein assembly factor)
- SLC1A1 (solute carrier family 1 member 1)
- SLC27A2 (solute carrier family 27 member 2)
- SON (SON DNA and RNA binding protein)
- SORD (sorbitol dehydrogenase)
- SRSF7 (serine and arginine rich splicing factor 7)
- STAT1 (signal transducer and activator of transcription 1)
- TARP (TCR gamma alternate reading frame protein)
- TBC1D4 (TBC1 domain family member 4)
- TGFBR3 (transforming growth factor beta receptor 3)
- TLR4 (toll like receptor 4)
- TMT1A (thiol methyltransferase 1A)
- TXNIP (thioredoxin interacting protein)
